Organism: Homo sapiens
Source: Harmonizome dataset LINCS L1000 CMAP Signatures of Differentially Expressed Genes for Small Molecules
Set type: small molecule perturbation
Association: gene-small molecule associations by differential expression of gene following small molecule perturbation
Measurement: gene expression by L1000 assay

Increased expression (41):
FTH1, CD163, TXNRD1, FAM107A, C1QB, EPAS1, DAB2, CTSZ, PIR, MUC5B, NRCAM, HMOX1, AKR1C2, CHI3L1, CTSL, ECM1, ANPEP, BAG3, AKR1C1, P2RX5, 1060P11.3, ADM, DLK1, FCGBP, FGFR2,
C1QA, SLC7A11, MUC16, TOX, GCLM, EGFL6, DOK5, GPM6B, PLA2G2A, HSPA6, CH25H, GLUL, CES1, UGDH, CDKN1A, ITM2A

Decreased expression (27):
- CCND1 (cyclin D1)
- TIPARP (TCDD inducible poly(ADP-ribose) polymerase)
- ISG15 (ISG15 ubiquitin like modifier)
- MX2 (MX dynamin like GTPase 2)
- NRIP1 (nuclear receptor interacting protein 1)
- ENC1 (ectodermal-neural cortex 1)
- CST1 (cystatin SN)
- SMAD3 (SMAD family member 3)
- DNAJA3 (DnaJ heat shock protein family (Hsp40) member A3)
- HOPX (HOP homeobox)
- MX1 (MX dynamin like GTPase 1)
- FXYD3 (FXYD domain containing ion transport regulator 3)
- CTSH (cathepsin H)
- ACTN1 (actinin alpha 1)
- PHLDA2 (pleckstrin homology like domain family A member 2)
- IGFBP3 (insulin like growth factor binding protein 3)
- FXYD2 (FXYD domain containing ion transport regulator 2)
- CEMIP2 (cell migration inducing hyaluronidase 2)
- CYB5A (cytochrome b5 type A)
- GLS (glutaminase)
- NEDD9 (neural precursor cell expressed, developmentally down-regulated 9)
- MOK (MOK protein kinase)
- DYNLT3 (dynein light chain Tctex-type 3)
- PLAT (plasminogen activator, tissue type)
- IER3 (immediate early response 3)
- OAS1 (2'-5'-oligoadenylate synthetase 1)
- EREG (epiregulin)

Gene list: BRD-K88707333_NCGC00182378-01_A375_6.0_h_10.0_um
